# myc_00000000_e13dot5_heart_lof_mouse_gpl4865_gse7162

Organism: Mus musculus (genes given as human orthologs)
Source: Harmonizome dataset GEO Signatures of Differentially Expressed Genes for Transcription Factor Perturbations
Set type: transcription factor perturbation
Association: gene-transcription factor associations by differential expression of gene following perturbation of transcription factor
Measurement: gene expression by microarray

Increased expression (50):
- KANSL1L (KAT8 regulatory NSL complex subunit 1 like)
- UGT1A6 (UDP glucuronosyltransferase family 1 member A6)
- TATDN3 (TatD DNase domain containing 3)
- RNPC3 (RNA binding region (RNP1, RRM) containing 3)
- TSSK2 (testis specific serine kinase 2)
- PIGF (phosphatidylinositol glycan anchor biosynthesis class F)
- PRSS23 (serine protease 23)
- BCL2 (BCL2 apoptosis regulator)
- TMEM128 (transmembrane protein 128)
- STK16 (serine/threonine kinase 16)
- LGALS4 (galectin 4)
- OCSTAMP (osteoclast stimulatory transmembrane protein)
- TARDBP (TAR DNA binding protein)
- IRF9 (interferon regulatory factor 9)
- FAIM (Fas apoptotic inhibitory molecule)
- MTCP1 (mature T cell proliferation 1)
- PAK5 (p21 (RAC1) activated kinase 5)
- TRIM68 (tripartite motif containing 68)
- SNAPC5 (small nuclear RNA activating complex polypeptide 5)
- TTC23 (tetratricopeptide repeat domain 23)
- C3orf18 (chromosome 3 open reading frame 18)
- RB1CC1 (RB1 inducible coiled-coil 1)
- EPHA10 (EPH receptor A10)
- OLFM1 (olfactomedin 1)
- INS (insulin)
- ILF2 (interleukin enhancer binding factor 2)
- CLASP1 (cytoplasmic linker associated protein 1)
- CAT (catalase)
- ALG14 (ALG14 UDP-N-acetylglucosaminyltransferase subunit)
- TPH1 (tryptophan hydroxylase 1)
- TUBA8 (tubulin alpha 8)
- GPBP1L1 (GC-rich promoter binding protein 1 like 1)
- MCPH1 (microcephalin 1)
- ZNF521 (zinc finger protein 521)
- PRR15 (proline rich 15)
- PRPF38A (pre-mRNA processing factor 38A)
- DKK4 (dickkopf Wnt signaling pathway inhibitor 4)
- SPCS1 (signal peptidase complex subunit 1)
- PSTPIP2 (proline-serine-threonine phosphatase interacting protein 2)
- PRKN (parkin RBR E3 ubiquitin protein ligase)
- YME1L1 (YME1 like 1 ATPase)
- PSMD10 (proteasome 26S subunit, non-ATPase 10)
- TMEM218 (transmembrane protein 218)
- ZNF202 (zinc finger protein 202)
- LTAP1 (lipid transport auxiliary protein 1)
- ITGAE (integrin subunit alpha E)
- C12orf60 (chromosome 12 open reading frame 60)
- GSTM5 (glutathione S-transferase mu 5)
- STC1 (stanniocalcin 1)
- PMVK (phosphomevalonate kinase)

Decreased expression (86):
ERCC4, ZNF704, EIF3G, SVOPL, MRM3, TVP23B, ACOT7, PNKP, LIN7B, DTNA, DHCR24, NMNAT1, TLX2, RAB5A, ADAM1B, ALG1, SCT, LMNA, NUDT9, ASB17, TAMALIN, HTRA2, KRTAP1-5, C1QBP, EXOC3L1,
OR4C6, SORCS1, EXTL3, PSAPL1, LYNX1, PLD3, CSNK1D, IL38, OR8J3, DCAF4, KCNC2, DPF3, RAB3IL1, TGIF2, ZBTB6, C1QTNF6, HLA-A, CD4, NRTN, ATP6V0D1, ZNF628, ZBTB37, GGA1, NHLH2, USP38,
LIX1, TPGS1, TNRC18, PMM1, TBC1D20, TMEM220, GTF3A, GSDMA, PLPP1, PLEC, OAS1, PNKD, DIPK1B, HR, SLC38A12, TEX2, TMEM230, LARP4B, DENND10, DDX39A, RPL31, SFR1, SH3GLB1, SEC24A, FUT8,
CIMIP5, ATRX, SAXO6, KPNA3, SON, CNNM1, DRC11, ERI1, EPHA3, LMOD2, CPOX

Study: GSE7162
Link: http://www.ncbi.nlm.nih.gov/geo/query/acc.cgi?acc=GSE7162
